Reciprocal Cyclin D1 Hnf4Α GSE146053 1
Mus musculus, Enrichr library RNAseq Automatic GEO Signatures Mouse

Study: GSE146053
Set type: genes differentially expressed between conditions of a GEO RNA-seq study

Up-regulated or higher (250):
Ppl, Pcna, Jcad, Hat1, Xtbd1, Cmtm4, Mfap3, Fignl1, Mre11a, Rapgef6, Psmd11, Eps15, Pola1, Map3k20, Ywhae, Ssrp1, Cntrl, Ect2, Fkbp5, Cops4, Spdl1, Sgo2a, Cbx5, Mrps33, Iqgap1,
Ampd3, Kpnb1, Ccnb1, Anp32a, Ncapg, Birc5, Capn2, Cadm1, Cav1, Eif4b, Uck2, Afdn, Diaph3, Cip2a, Psat1, Dut, Kif14, Bhlhe40, Pank3, Stil, Cenpi, S100a11, Bub1b, Depdc1a, Serbp1,
Tfdp1, Tnpo1, Nap1l4, Ckap2, Arhgap11a, Nuf2, Sgo1, Rps3a1, Vdac1, Isy1, Top2a, Morf4l1, Emp1, Cyfip1, Cks2, Plk4, Mcm4, Cep192, Adk, Sf3b3, Ptma, Cdk2ap1, Cav2, Ccna2, Hnrnpab,
Nup107, Smc1a, Nsd2, Arf1, Krt20, Trim37, Racgap1, Tmem183a, Nsun2, Hmgb1, Kif1b, Cse1l, Usp14, Supt16, Cenpa, Ahcyl2, Sltm, Steap1, Snrpe, Aurkb, Steap2, Exosc8, Ube2c, Lsm3, Rrm1,
Frmd4a, Kntc1, Spats2, Stmn1, Gpd2, Hnrnpf, Gm4366, Suv39h1, Tpx2, Mcm7, Parva, Septin2, Hells, Nup155, Cnot6, Tnnt2, Rbm3, Kif20b, Cenpe, Anxa8, Sae1, Fabp5, Prc1, Rad18, Lig3,
Abhd2, Hps3, Sf1, Anln, Atad2, Smc2, Plac8, Plat, Pdha1, Ddx46, Septin11, Acsl3, Hnrnpc, Gm13237, Lmnb1, Rfc1, Ctnna1, Usp1, Cct8, Brk1, Nup205, Uap1, Nde1, Txn1, Mki67,
Clic4, Hmmr, Kif23, Hnrnpl, Uhrf1, Ahnak, Usp7, Egfr, Ilf2, Ly75, Metap2, Plekha3, Trip13, Blm, Topbp1, Hmgb2, Sbno1, Gm9531, Pkp4, Lig1, Cd59b, Spag5, Cep295, Nono, Lamc2,
Gnl3l, Tnfrsf21, Cep55, Ccdc6, Map1b, Kif20a, Serpinb6a, Pik3cb, Kif11, Nfatc3, Ugcg, Dbf4, Ugdh, F2rl1, Zzz3, Jade1, Acsl5, Baz1b, Ptk2, Asap1, Ipo11, Ankrd10, Smc4, Nasp, Tex13b,
Hmgb3, Scd2, Lbr, Tsnax, Aspm, Syncrip, Cenpf, H2az1, Wdhd1, Knl1, Nr1d2, Tacc3, Cavin1, Paics, Strap, Itgb1, Ncapg2, Usp34, Nras, Mad2l1, Ttk, Jag1, Gpx4, Cct4, Hjurp,
Anp32e, Dnajc8, Prkg2, Lmo7, Mcm6, Chek1, Ptpn11, Arpc2, Cdc7, Tgfa, Pole, Myo5a, Lrrfip1, Bzw2, Ccnd1, Cmah, Ipo5, Cdk1, Cnot9, Dusp4, Kif15, Macf1, Uba2, Kif4, Nup160

Down-regulated or lower (250):
1600014C10Rik, 9130008F23Rik, Abca6, Abca8a, Abca8b, Abcc5, Acad11, Acot1, Adgrg6, Adgrl3, Afm, AI607873, Aldh1a1, Alg2, Alpl, Aox1, Apbb2, Apobr, App, Arhgap6, Aspa, Asrgl1, Atosa, Atp1b1, Atp9b,
Bche, Bcor, Birc3, Bmf, C1ra, C1s1, C3, C4bp, Calcoco1, Casp12, Casp4, Cat, Catsperg2, Ccdc198, Ccn2, Cd14, Cd33, Cd59a, Cd82, Ceacam1, Cemip2, Cfh, Clu, Cnst, Col4a5,
Cpeb4, Cpq, Cpt1a, Csf1, Ctsh, Cxcl1, Cxcl10, Cxcl11, Cxcl17, Cxcl2, Cxcl5, Cybb, Dab2, Dcdc2a, Dennd2b, Depdc7, Desi1, Dhrs3, Crp, Dmxl2, Dnai2, Dnajc12, Dnhd1, Dock8, Dsel,
Dtx3l, Dync2li1, Edn1, Eif2d, Erlin2, Fas, Fgfbp3, Flrt3, Fmnl3, Frk, Gc, Gbp3, Gbp4, Gbp6, Gbp9, Ggcx, Gm8113, Gpr107, Gpr141, Gvin-ps3, Gvin2, Gvin4, Hacd2, Helz2, Hexim1,
Hhex, Hip1, Hoga1, Icam1, Ifi27, Ifi44, Ifi47, Ifit1, Ifngr1, Ifngr2, Igtp, Il13ra2, Il1r1, Il5ra, Irf1, Irf9, Irgm1, Irgm2, Kalrn, Kansl1l, Kcnj16, Lax1, Lcn2, Ldhb, Lpin2,
Lrrc8d, Lurap1l, Ly6a, Maged2, Mctp1, Hgf, Mmp13, Mmp7, Mras, Mrgprb2, Psap, Mylk, Neurl3, Nfkbia, Nfx1, Nlrp10, Nrip1, Oasl2, Osbpl3, Osmr, Oxct1, Pafah2, Palmd, Pard6g, Parp14,
Parp8, Parp9, Pccb, Pcyox1, Pgap1, Pgpep1, Pi4ka, Pik3ap1, Plpp1, Prune1, Psme2, Ptrh2, Pttg1ip, Pyroxd1, Pyurf, R3hdm4, Rab32, Rad54l2, Rasgrp3, Retreg3, Ric1, Rida, Rigi, Rnasel, Rnf180,
Robo1, Rsu1, S100a1, Samhd1, Sash1, Cd36, Serpina3f, Serpina3g, Serpina3h, Serpina3i, Serpina7, Serpinb6b, Serpinb9g, Sgms2, Sh3kbp1, Slc16a10, Slc16a12, Slc25a45, Slc31a2, Slc37a3, Slc39a4, Slc40a1, Slc4a9, Slco1a6, Slfn2,
Smap2, Smox, Snrk, Sprr1a, Sprr2g, Sri, Ssbp2, St8sia4, Stat1, Stat3, Stra6, Sult1a1, Syne1, Synrg, Tafa5, Tapbp, Tcn2, Tcp11l1, Tcp11l2, Tgfbr2, Tgoln1, Tgtp1, Tlr2, Tm9sf4, Tmbim4,
Tmbim6, Tmed3, Tmem176a, Tnc, Tnfrsf9, Tpt1, Trim25, Trim30a, Trim56, Tspan7, Uba7, Ufm1, Uhmk1, Vcam1, Vipas39, Vnn1, Vnn3, Vtcn1, Vwa5a, Wbp1l, Ypel2, Zfp36l1, Zfp512, Zfp827, Zmynd8
